# Radotinib_NCI-H2347

Organism: Homo sapiens
Source: Harmonizome dataset Tahoe Therapeutics Tahoe 100M Perturbation Atlas
Set type: drug perturbation
Association: gene-drug perturbation associations by differential expression of gene following drug perturbation
Measurement: gene expression by RNA-seq

Radotinib perturbation in NCI-H2347 cell line (Tahoe Therapeutics)

Increased expression (100):
ITGA2, HSP90B1, ASPH, IGFBP3, HSP90AB1, HSPA5, LAMB3, NDRG1, ERRFI1, LAMC2, ELL2, LDHA, FTL, LMO7, POTEF, LOC112694756, ARRDC3, NPM1, ERO1A, HSPA8, BHLHE40, FN1, ENO1, BZW1, ZFP36L1,
HMGA1, GBE1, DTNA, GPRC5A, ACTG1, EGR1, UBA6, DCBLD2, EZR, ATP1B1, CDCP1, IGF2BP2, HMGB2, TMF1, ANXA1, PGK1, SMURF1, RPS3, MBOAT2, BLZF1, DDIT4, FTH1, BRD2, PABPC1, RACK1,
DUSP6, GAPDH, MYO5B, CLDN4, PJA2, MXD1, PPP1R15A, SERPINB1, VGLL3, AFF4, TSC22D2, EFNA5, ANXA2, GRB10, VEGFA, HNRNPA1, FOS, PLOD2, TPM3, SPAG9, PKM, NFKBIZ, YWHAZ, RAB11FIP1, PPARD,
TP53BP2, P4HA1, RPL3, APLP2, G0S2, PPP2R2A, EEF2, DSCAM, CSTB, RPL4, RAP2B, TOP1, TPM4, CALM2, HSP90AA1, CTNNB1, RCOR1, CD44, ANXA5, ITCH, TXNIP, MAL2, MSN, CTNNA1, RTN4

Decreased expression (100):
PTMA LPP TMSB10 RNF213 EXT1 PARP14 LIMCH1 AHNAK RPL35A FBXO32 ZBTB20 RAD51B FHIT MYOF MGST1 NAV2 PALLD MDK NUCKS1 KMT2E RIGI IFI16 RPS21 ZSWIM6 ALCAM
HLA-B SAMD12 DDX60L ETV6 LY6E VCL RUNX1 MX2 HSPB1 RPL34 MAP3K13 TNRC6B IFI27 NRIP1 AOPEP ASH1L RBM47 MAML2 LYN ZC3HAV1 RPS29 PDLIM5 SRPK2 WARS1 RRBP1
ATRX XPO1 EXOC4 STAT1 TBL1XR1 PGBD5 MAP4K5 GNAS SMYD3 NEMF IFIH1 ARHGAP20 SOX4 RPLP2 TUFT1 STEAP4 FBXO34 SEPTIN11 ISG15 RPS8 GPCPD1 RPL38 ARHGAP12 LRMDA NEDD4L
RPS23 SIPA1L3 NT5C2 CCSER1 LMNA RPS25 FCHSD2 STC2 MAP4 KCNQ5 CREB3L2 RAB10 CTNND1 HERC5 PIK3C2A TPT1 IFIT2 EPS8 STAT3 TBC1D5 COL1A1 CTSD TIMP2 TRAF3 SP100
